Organism: Homo sapiens
Source: Harmonizome dataset LINCS L1000 CMAP Signatures of Differentially Expressed Genes for Small Molecules
Set type: small molecule perturbation
Association: gene-small molecule associations by differential expression of gene following small molecule perturbation
Measurement: gene expression by L1000 assay

Increased expression (61):
- 1060P11.3
- AKAP10 (A-kinase anchoring protein 10)
- ALDH1A2 (aldehyde dehydrogenase 1 family member A2)
- ATP6V0D1 (ATPase H+ transporting V0 subunit d1)
- BEX4 (brain expressed X-linked 4)
- CALB1 (calbindin 1)
- CASP3 (caspase 3)
- CCDC92 (coiled-coil domain containing 92)
- CD163 (CD163 molecule)
- CIAPIN1 (cytokine induced apoptosis inhibitor 1)
- COG2 (component of oligomeric golgi complex 2)
- CPB1 (carboxypeptidase B1)
- CRYAB (crystallin alpha B)
- CSNK1D (casein kinase 1 delta)
- CTSC (cathepsin C)
- CYFIP2 (cytoplasmic FMR1 interacting protein 2)
- DCLK1 (doublecortin like kinase 1)
- DENND1B (DENN domain containing 1B)
- DLX2 (distal-less homeobox 2)
- DNAJB6 (DnaJ heat shock protein family (Hsp40) member B6)
- EMX2 (empty spiracles homeobox 2)
- FOLR1 (folate receptor alpha)
- GATA6 (GATA binding protein 6)
- GHITM (growth hormone inducible transmembrane protein)
- GSPT2 (G1 to S phase transition 2)
- GSTP1 (glutathione S-transferase pi 1)
- GULP1 (GULP PTB domain containing engulfment adaptor 1)
- H2BC12 (H2B clustered histone 12)
- H2BC5 (H2B clustered histone 5)
- HMOX1 (heme oxygenase 1)
- IGFBP2 (insulin like growth factor binding protein 2)
- IGFBP5 (insulin like growth factor binding protein 5)
- IRS2 (insulin receptor substrate 2)
- KCTD12 (potassium channel tetramerization domain containing 12)
- KDM5B (lysine demethylase 5B)
- KDM6A (lysine demethylase 6A)
- KLF4 (KLF transcription factor 4)
- LYN (LYN proto-oncogene, Src family tyrosine kinase)
- MAFB (MAF bZIP transcription factor B)
- MFAP5 (microfibril associated protein 5)
- MRPS30 (mitochondrial ribosomal protein S30)
- MS4A4A (membrane spanning 4-domains A4A)
- MT1E (metallothionein 1E)
- MXRA5 (matrix remodeling associated 5)
- NACC2 (NACC family member 2)
- PEG10 (paternally expressed 10)
- PHGDH (phosphoglycerate dehydrogenase)
- RAB38 (RAB38, member RAS oncogene family)
- RAD23B (RAD23 nucleotide excision repair protein B)
- RNASE1 (ribonuclease A family member 1, pancreatic)
- S100P (S100 calcium binding protein P)
- SAT1 (spermidine/spermine N1-acetyltransferase 1)
- SDC4 (syndecan 4)
- SERPINB2 (serpin family B member 2)
- SGCE (sarcoglycan epsilon)
- TCF7L2 (transcription factor 7 like 2)
- TFPI2 (tissue factor pathway inhibitor 2)
- TIMM22 (translocase of inner mitochondrial membrane 22)
- TMEM45A (transmembrane protein 45A)
- TNXB (tenascin XB)
- YTHDF1 (YTH N6-methyladenosine RNA binding protein F1)

Decreased expression (99):
ACADVL, ACP3, ACSL5, ADI1, ALDH5A1, ALDH7A1, ALDOC, AMIGO2, ANP32E, ATF5, AZGP1, BLMH, CALR, CCL2, CCNA2, CCNG1, CD36, CFI, CLU, COL8A2, CPE, CXCL10, CYBA, DCN, DUT,
DYNC1I1, EDNRB, EFHD1, EIF4A1, EIF5A, ENC1, FKBP11, GALNT10, GBP1, GNAI2, GRAMD2B, H2AX, HCP5, HLA-B, HLA-C, HLA-E, HLA-F, HLA-G, HPSE, HSPB1, JPT1, KLK6, KRT5, LIG1, LOXL2,
LRP8, LRRC17, LTBP1, LXN, MAP3K5, MAPT, MEIS2, MPZL2, MYBL2, MYBPC1, NCAPD3, NELL2, NPM1, NPY, PADI2, PAFAH1B3, PHLDA1, PKIA, PLPP2, PPIB, PSMB8, PTGDS, RGS1, RRM2, RSRP1,
SCG2, SEMA3C, SFN, SLC2A5, SLC5A6, SMC4, SMYD2, SNAP25, SORL1, SPARC, SRSF6, SRSF7, STEAP3, STMN1, TGFB1, TGFB3, TM4SF1, TMEM50A, TNFAIP6, TOP2A, TPM2, TTC39A, UAP1, XBP1

Set: BRD-K87909389_alvocidib_SKBR3_24_h_0.04_um
